Organism: Homo sapiens
Source: Harmonizome dataset Tahoe Therapeutics Tahoe 100M Perturbation Atlas
Set type: drug perturbation
Association: gene-drug perturbation associations by differential expression of gene following drug perturbation
Measurement: gene expression by RNA-seq

Increased expression (100):
- HSPD1 (heat shock protein family D (Hsp60) member 1)
- RPS2 (ribosomal protein S2)
- MYH9 (myosin heavy chain 9)
- PABPC1 (poly(A) binding protein cytoplasmic 1)
- RPS6 (ribosomal protein S6)
- HSP90AB1 (heat shock protein 90 alpha family class B member 1)
- RPS12 (ribosomal protein S12)
- EIF1 (eukaryotic translation initiation factor 1)
- HNRNPA2B1 (heterogeneous nuclear ribonucleoprotein A2/B1)
- RPL3 (ribosomal protein L3)
- TPM3 (tropomyosin 3)
- TMSB4X (thymosin beta 4 X-linked)
- H1-4 (H1.4 linker histone, cluster member)
- TSC22D2 (TSC22 domain family member 2)
- SMC3 (structural maintenance of chromosomes 3)
- NFKBIA (NFKB inhibitor alpha)
- KTN1 (kinectin 1)
- RPL35A (ribosomal protein L35a)
- MIER1 (MIER1 transcriptional regulator)
- EIF5B (eukaryotic translation initiation factor 5B)
- KIF1C (kinesin family member 1C)
- RSRC2 (arginine and serine rich coiled-coil 2)
- RPL21 (ribosomal protein L21)
- EIF4G1 (eukaryotic translation initiation factor 4 gamma 1)
- CD55 (CD55 molecule (Cromer blood group))
- RPL13A (ribosomal protein L13a)
- RPL19 (ribosomal protein L19)
- PDE10A (phosphodiesterase 10A)
- RPL37A (ribosomal protein L37a)
- ENAH (ENAH actin regulator)
- KMT2E (lysine methyltransferase 2E (inactive))
- ZNF217 (zinc finger protein 217)
- MT2A (metallothionein 2A)
- H1-2 (H1.2 linker histone, cluster member)
- RBM25 (RNA binding motif protein 25)
- RPS19 (ribosomal protein S19)
- HSP90AA1 (heat shock protein 90 alpha family class A member 1)
- HEY1 (hes related family bHLH transcription factor with YRPW motif 1)
- MSN (moesin)
- CITED2 (Cbp/p300 interacting transactivator with ED-rich tail 2)
- RPL36 (ribosomal protein L36)
- BRD4 (bromodomain containing 4)
- HIF1A (hypoxia inducible factor 1 subunit alpha)
- PRELID3B (PRELI domain containing 3B)
- RPS26 (ribosomal protein S26)
- RPLP0 (ribosomal protein lateral stalk subunit P0)
- DDIT4 (DNA damage inducible transcript 4)
- SNRPB (small nuclear ribonucleoprotein polypeptides B and B1)
- PLK2 (polo like kinase 2)
- RPL12 (ribosomal protein L12)
- ITPR2 (inositol 1,4,5-trisphosphate receptor type 2)
- RPS15A (ribosomal protein S15a)
- SRRM1 (serine and arginine repetitive matrix 1)
- EFNA5 (ephrin A5)
- KCNQ5 (potassium voltage-gated channel subfamily Q member 5)
- EGFR (epidermal growth factor receptor)
- RPS20 (ribosomal protein S20)
- RPL7 (ribosomal protein L7)
- MAP4K5 (mitogen-activated protein kinase kinase kinase kinase 5)
- RPL9 (ribosomal protein L9)
- RPL7A (ribosomal protein L7a)
- GOLGA4 (golgin A4)
- ANXA1 (annexin A1)
- MYL6 (myosin light chain 6)
- ATAD2B (ATPase family AAA domain containing 2B)
- BMS1 (BMS1 ribosome biogenesis factor)
- HNRNPH1 (heterogeneous nuclear ribonucleoprotein H1)
- RPL18 (ribosomal protein L18)
- SMURF2 (SMAD specific E3 ubiquitin protein ligase 2)
- TBC1D12 (TBC1 domain family member 12)
- VARS1 (valyl-tRNA synthetase 1)
- SNU13 (small nuclear ribonucleoprotein 13)
- SNX2 (sorting nexin 2)
- CWF19L2 (CWF19 like cell cycle control factor 2)
- EIF3H (eukaryotic translation initiation factor 3 subunit H)
- RPS3 (ribosomal protein S3)
- PRSS23 (serine protease 23)
- PPP3CA (protein phosphatase 3 catalytic subunit alpha)
- CCNT2 (cyclin T2)
- RPL26 (ribosomal protein L26)
- RPL41 (ribosomal protein L41)
- CEP250 (centrosomal protein 250)
- EZR (ezrin)
- CCNK (cyclin K)
- CNBP (CCHC-type zinc finger nucleic acid binding protein)
- FBL (fibrillarin rRNA 2'-O-methyltransferase)
- KIF11 (kinesin family member 11)
- RRAS2 (RAS related 2)
- RAD23B (RAD23 nucleotide excision repair protein B)
- CALM1 (calmodulin 1)
- ARGLU1 (arginine and glutamate rich 1)
- WDR43 (WD repeat domain 43)
- ADM (adrenomedullin)
- SFRP4 (secreted frizzled related protein 4)
- SEPTIN9 (septin 9)
- JMJD1C (jumonji domain containing 1C)
- ATP5MK (ATP synthase membrane subunit k)
- SLC38A2 (solute carrier family 38 member 2)
- HERC4 (HECT and RLD domain containing E3 ubiquitin protein ligase 4)
- CCN2 (cellular communication network factor 2)

Decreased expression (100):
- IMMP2L (inner mitochondrial membrane peptidase subunit 2)
- HSPA5 (heat shock protein family A (Hsp70) member 5)
- VIM (vimentin)
- GPC3 (glypican 3)
- COL11A1 (collagen type XI alpha 1 chain)
- CADM2 (cell adhesion molecule 2)
- PCLO (piccolo presynaptic cytomatrix protein)
- ADGRL2 (adhesion G protein-coupled receptor L2)
- ERBB4 (erb-b2 receptor tyrosine kinase 4)
- RALGAPA1 (Ral GTPase activating protein catalytic subunit alpha 1)
- PCDH9 (protocadherin 9)
- CTNNA2 (catenin alpha 2)
- CDH10 (cadherin 10)
- COL3A1 (collagen type III alpha 1 chain)
- CDH6 (cadherin 6)
- GAPDH (glyceraldehyde-3-phosphate dehydrogenase)
- CTNNA3 (catenin alpha 3)
- ITGAV (integrin subunit alpha V)
- UBC (ubiquitin C)
- ROBO1 (roundabout guidance receptor 1)
- TOP2A (DNA topoisomerase II alpha)
- ADGRV1 (adhesion G protein-coupled receptor V1)
- HCN1 (hyperpolarization activated cyclic nucleotide gated potassium channel 1)
- LRRC4C (leucine rich repeat containing 4C)
- HS3ST5 (heparan sulfate-glucosamine 3-sulfotransferase 5)
- AHNAK (AHNAK nucleoprotein)
- RPS16 (ribosomal protein S16)
- EMP1 (epithelial membrane protein 1)
- NTM (neurotrimin)
- APP (amyloid beta precursor protein)
- COL1A2 (collagen type I alpha 2 chain)
- BACH2 (BACH transcriptional regulator 2)
- CALU (calumenin)
- THBS1 (thrombospondin 1)
- SMYD3 (SET and MYND domain containing 3)
- FOXP2 (forkhead box P2)
- ZFAND3 (zinc finger AN1-type containing 3)
- BMPR2 (bone morphogenetic protein receptor type 2)
- NEBL (nebulette)
- GALNTL6 (polypeptide N-acetylgalactosaminyltransferase like 6)
- RAD51B (RAD51 paralog B)
- NPAS3 (neuronal PAS domain protein 3)
- PHIP (PHIP subunit of CUL4-Ring ligase complex)
- RBMS3 (RNA binding motif single stranded interacting protein 3)
- COL5A2 (collagen type V alpha 2 chain)
- TENM3 (teneurin transmembrane protein 3)
- ARL6IP1 (ARL6 interacting reticulophagy regulator 1)
- ENO1 (enolase 1)
- S100A10 (S100 calcium binding protein A10)
- PRELID2 (PRELI domain containing 2)
- MAP4 (microtubule associated protein 4)
- PDIA4 (protein disulfide isomerase family A member 4)
- HECTD1 (HECT domain E3 ubiquitin protein ligase 1)
- CSMD3 (CUB and Sushi multiple domains 3)
- TAS2R14 (taste 2 receptor member 14)
- PRTG (protogenin)
- RPS27A (ribosomal protein S27a)
- MACF1 (microtubule actin crosslinking factor 1)
- CHD1 (chromodomain helicase DNA binding protein 1)
- BAZ1A (bromodomain adjacent to zinc finger domain 1A)
- KHDRBS1 (KH RNA binding domain containing, signal transduction associated 1)
- TPT1 (tumor protein, translationally-controlled 1)
- SRP54 (signal recognition particle 54)
- LIN28B (lin-28 RNA binding posttranscriptional regulator B)
- PROS1 (protein S)
- NPM1 (nucleophosmin 1)
- ANKRD33B (ankyrin repeat domain 33B)
- PLPP1 (phospholipid phosphatase 1)
- RHEB (Ras homolog, mTORC1 binding)
- STRN3 (striatin 3)
- ATP5F1B (ATP synthase F1 subunit beta)
- ZFPM2 (zinc finger protein, FOG family member 2)
- ANKRD12 (ankyrin repeat domain 12)
- TMTC2 (transmembrane O-mannosyltransferase targeting cadherins 2)
- CDK12 (cyclin dependent kinase 12)
- ATRX (ATRX chromatin remodeler)
- RTN4 (reticulon 4)
- PHF21A (PHD finger protein 21A)
- ZNF385D (zinc finger protein 385D)
- MARCKS (myristoylated alanine rich protein kinase C substrate)
- GULP1 (GULP PTB domain containing engulfment adaptor 1)
- CDH19 (cadherin 19)
- THOC2 (THO complex subunit 2)
- SEC31A (SEC31 homolog A, COPII component)
- PARD3B (par-3 family cell polarity regulator beta)
- PTK2 (protein tyrosine kinase 2)
- PTGES3 (prostaglandin E synthase 3)
- ANK2 (ankyrin 2)
- ACTG1 (actin gamma 1)
- DOCK5 (dedicator of cytokinesis 5)
- DMD (dystrophin)
- PRKDC (protein kinase, DNA-activated, catalytic subunit)
- PRKAG2 (protein kinase AMP-activated non-catalytic subunit gamma 2)
- CAMTA1 (calmodulin binding transcription activator 1)
- WSB1 (WD repeat and SOCS box containing 1)
- FAF1 (Fas associated factor 1)
- POTEF (POTE ankyrin domain family member F)
- PCDH7 (protocadherin 7)
- MEIS2 (Meis homeobox 2)
- SYT1 (synaptotagmin 1)

Gene set: Tolmetin_NCI-H661
Tolmetin perturbation in NCI-H661 cell line (Tahoe Therapeutics)
